Set: BAS-012416453-6880
Species: Homo sapiens
Database: Harmonizome dataset CMAP Signatures of Differentially Expressed Genes for Small Molecules
Set type: small molecule perturbation
Association: gene-small molecule associations by differential expression of gene following small molecule perturbation
Measurement: gene expression by microarray

Increased expression (100):
- AGMAT (agmatinase (putative))
- ALCAM (activated leukocyte cell adhesion molecule)
- ALDH3B1 (aldehyde dehydrogenase 3 family member B1)
- ALDH3B2 (aldehyde dehydrogenase 3 family member B2)
- ALG12 (ALG12 alpha-1,6-mannosyltransferase)
- ALG13 (ALG13 UDP-N-acetylglucosaminyltransferase subunit)
- ANKRD36 (ankyrin repeat domain 36)
- APP (amyloid beta precursor protein)
- ARFRP1 (ARF related protein 1)
- ARHGAP44 (Rho GTPase activating protein 44)
- ARHGEF9 (Cdc42 guanine nucleotide exchange factor 9)
- ARNT (aryl hydrocarbon receptor nuclear translocator)
- ASB1 (ankyrin repeat and SOCS box containing 1)
- ASPHD1 (aspartate beta-hydroxylase domain containing 1)
- ATRX (ATRX chromatin remodeler)
- BCL9 (BCL9 transcription coactivator)
- BRD4 (bromodomain containing 4)
- CASP1 (caspase 1)
- CCHCR1 (coiled-coil alpha-helical rod protein 1)
- CDC42EP2 (CDC42 effector protein 2)
- CHAC1 (ChaC glutathione specific gamma-glutamylcyclotransferase 1)
- CHRNB2 (cholinergic receptor nicotinic beta 2 subunit)
- COPZ2 (coat protein complex I subunit zeta 2)
- CSNK1E (casein kinase 1 epsilon)
- DACH1 (dachshund family transcription factor 1)
- DTNA (dystrobrevin alpha)
- DTX2 (deltex E3 ubiquitin ligase 2)
- DYNC2LI1 (dynein cytoplasmic 2 light intermediate chain 1)
- ESR1 (estrogen receptor 1)
- FAM131A (family with sequence similarity 131 member A)
- FAXDC2 (fatty acid hydroxylase domain containing 2)
- FKBP10 (FKBP prolyl isomerase 10)
- FLOT1 (flotillin 1)
- GBP2 (guanylate binding protein 2)
- GLYR1 (glyoxylate reductase 1 homolog)
- GPC1 (glypican 1)
- GSTCD (glutathione S-transferase C-terminal domain containing)
- HEXA (hexosaminidase subunit alpha)
- HLA-G (major histocompatibility complex, class I, G)
- IFI6 (interferon alpha inducible protein 6)
- ITGA2 (integrin subunit alpha 2)
- ITGB1 (integrin subunit beta 1)
- ITGB5 (integrin subunit beta 5)
- JUND (JunD proto-oncogene, AP-1 transcription factor subunit)
- KLC2 (kinesin light chain 2)
- LSM14B (LSM family member 14B)
- MAFF (MAF bZIP transcription factor F)
- MAP3K1 (mitogen-activated protein kinase kinase kinase 1)
- MBTD1 (mbt domain containing 1)
- MCL1 (MCL1 apoptosis regulator, BCL2 family member)
- MCM3AP (minichromosome maintenance complex component 3 associated protein)
- MSL3 (MSL complex subunit 3)
- MT1E (metallothionein 1E)
- MUM1
- MVD (mevalonate diphosphate decarboxylase)
- MVP (major vault protein)
- MYO9A (myosin IXA)
- NDE1 (nudE neurodevelopment protein 1)
- NYNRIN (NYN domain and retroviral integrase containing)
- PATJ (PATJ crumbs cell polarity complex component)
- PCOTH (prostate and testis expressed opposite C1QTNF9B and MIPEP)
- PDE6B (phosphodiesterase 6B)
- PDLIM7 (PDZ and LIM domain 7)
- PHC1 (polyhomeotic homolog 1)
- PLA2G15 (phospholipase A2 group XV)
- PLEKHO1 (pleckstrin homology domain containing O1)
- POLL (DNA polymerase lambda)
- PSD4 (pleckstrin and Sec7 domain containing 4)
- QKI (QKI, KH domain containing RNA binding)
- RAD51B (RAD51 paralog B)
- RGS10 (regulator of G protein signaling 10)
- RNF19B (ring finger protein 19B)
- RNFT1 (ring finger protein, transmembrane 1)
- RPL23AP32 (ribosomal protein L23a pseudogene 32)
- SDC2 (syndecan 2)
- SGCB (sarcoglycan beta)
- SHOX2 (SHOX homeobox 2)
- SIRT6 (sirtuin 6)
- SLC30A3 (solute carrier family 30 member 3)
- SNX1 (sorting nexin 1)
- SS18 (SS18 subunit of BAF chromatin remodeling complex)
- STEEP1 (STING1 ER exit protein 1)
- TADA2A (transcriptional adaptor 2A)
- TAF15 (TATA-box binding protein associated factor 15)
- TAGLN (transgelin)
- TCP11L1 (t-complex 11 like 1)
- TEX261 (testis expressed 261)
- TLE2 (TLE family member 2, transcriptional corepressor)
- TMCC1 (transmembrane and coiled-coil domain family 1)
- TOP6BL (TOP6B like initiator of meiotic double strand breaks)
- TREM2 (triggering receptor expressed on myeloid cells 2)
- TRIM36 (tripartite motif containing 36)
- TRIM66 (tripartite motif containing 66)
- UBXN6 (UBX domain protein 6)
- YIPF4 (Yip1 domain family member 4)
- ZFP36L2 (ZFP36 like 2 zinc finger CCCH-type)
- ZNF16 (zinc finger protein 16)
- ZNF37BP (zinc finger protein 37B, pseudogene)
- ZNF557 (zinc finger protein 557)
- ZNF862 (zinc finger protein 862)

Decreased expression (97):
- HIRA (histone cell cycle regulator)
- GPRASP3 (G protein-coupled receptor associated sorting protein family member 3)
- CLSPN (claspin)
- CYP1A1 (cytochrome P450 family 1 subfamily A member 1)
- THRAP3 (thyroid hormone receptor associated protein 3)
- SLC25A21 (solute carrier family 25 member 21)
- DBF4B (DBF4B-CDC7 kinase regulatory subunit)
- STEAP1 (STEAP family member 1)
- CFAP44 (cilia and flagella associated protein 44)
- SOAT2 (sterol O-acyltransferase 2)
- SCAMP5 (secretory carrier membrane protein 5)
- VGF (VGF nerve growth factor inducible)
- TBX19 (T-box transcription factor 19)
- MINDY3 (MINDY lysine 48 deubiquitinase 3)
- ZDHHC14 (zDHHC palmitoyltransferase 14)
- RGS2 (regulator of G protein signaling 2)
- USB1 (U6 snRNA biogenesis phosphodiesterase 1)
- GADD45G (growth arrest and DNA damage inducible gamma)
- OSGIN1 (oxidative stress induced growth inhibitor 1)
- CDK3 (cyclin dependent kinase 3)
- RHOBTB2 (Rho related BTB domain containing 2)
- CLCN5 (Cl-/H+ antiporter 5)
- FCHSD2 (FCH and double SH3 domains 2)
- LYL1 (LYL1 basic helix-loop-helix family member)
- RAB3IL1 (RAB3A interacting protein like 1)
- IFIT1 (interferon induced protein with tetratricopeptide repeats 1)
- TMEM53 (transmembrane protein 53)
- BFSP1 (beaded filament structural protein 1)
- PLEKHO2 (pleckstrin homology domain containing O2)
- EPHX2 (epoxide hydrolase 2)
- MAP3K14 (mitogen-activated protein kinase kinase kinase 14)
- ZNF34 (zinc finger protein 34)
- PKD2L1 (polycystin 2 like 1, transient receptor potential cation channel)
- TAB1 (TGF-beta activated kinase 1 (MAP3K7) binding protein 1)
- BBS7 (Bardet-Biedl syndrome 7)
- ABCC4 (ATP binding cassette subfamily C member 4 (PEL blood group))
- H1-5 (H1.5 linker histone, cluster member)
- LRRC61 (leucine rich repeat containing 61)
- DCAF17 (DDB1 and CUL4 associated factor 17)
- PADI3 (peptidyl arginine deiminase 3)
- GPR157 (G protein-coupled receptor 157)
- ETV6 (ETS variant transcription factor 6)
- CHST8 (carbohydrate sulfotransferase 8)
- STRN (striatin)
- ECHDC2 (enoyl-CoA hydratase domain containing 2)
- GMEB1 (glucocorticoid modulatory element binding protein 1)
- PCOLCE (procollagen C-endopeptidase enhancer)
- SECISBP2 (SECIS binding protein 2)
- CDKN2D (cyclin dependent kinase inhibitor 2D)
- LIME1 (Lck interacting transmembrane adaptor 1)
- HEY2 (hes related family bHLH transcription factor with YRPW motif 2)
- FLJ11710
- CAMKMT (calmodulin-lysine N-methyltransferase)
- FADS2 (fatty acid desaturase 2)
- HAAO (3-hydroxyanthranilate 3,4-dioxygenase)
- ADM (adrenomedullin)
- SLC8B1 (solute carrier family 8 member B1)
- CIRSR (corepressor of RBPJ and splicing regulator)
- GFI1 (growth factor independent 1 transcriptional repressor)
- SETD1A (SET domain containing 1A, histone lysine methyltransferase)
- PDE8B (phosphodiesterase 8B)
- SCNN1B (sodium channel epithelial 1 subunit beta)
- ERN2 (endoplasmic reticulum to nucleus signaling 2)
- FCER1G (Fc epsilon receptor Ig)
- ZNF350 (zinc finger protein 350)
- SEMA4D (semaphorin 4D)
- LOC100287590
- PP14571
- GEM (GTP binding protein overexpressed in skeletal muscle)
- FAM186A (family with sequence similarity 186 member A)
- WRN (WRN RecQ like helicase)
- HOXC4 (homeobox C4)
- MAFG (MAF bZIP transcription factor G)
- C19orf73 (chromosome 19 open reading frame 73)
- CDK6 (cyclin dependent kinase 6)
- RPGR (retinitis pigmentosa GTPase regulator)
- ZNF668 (zinc finger protein 668)
- TMEM158 (transmembrane protein 158)
- LYPD1 (LY6/PLAUR domain containing 1)
- NR2C2 (nuclear receptor subfamily 2 group C member 2)
- SLC22A4 (solute carrier family 22 member 4)
- FBXO4 (F-box protein 4)
- ADAMTS13 (ADAM metallopeptidase with thrombospondin type 1 motif 13)
- C21orf91 (chromosome 21 open reading frame 91)
- HMOX1 (heme oxygenase 1)
- DENND4A (DENN domain containing 4A)
- MYO3A (myosin IIIA)
- GNG13 (G protein subunit gamma 13)
- HCFC2 (host cell factor C2)
- E2F3 (E2F transcription factor 3)
- B3GNT2 (UDP-GlcNAc:betaGal beta-1,3-N-acetylglucosaminyltransferase 2)
- LIG4 (DNA ligase 4)
- TCTN2 (tectonic family member 2)
- ARHGEF17 (Rho guanine nucleotide exchange factor 17)
- ZNF136 (zinc finger protein 136)
- MOCS3 (molybdenum cofactor synthesis 3)
- DAPP1 (dual adaptor of phosphotyrosine and 3-phosphoinositides 1)
